LJP005 A375 24H-NVP-AUY922-0.12
Homo sapiens, Enrichr library LINCS L1000 Chem Pert

Set type: genes differentially expressed after treatment with a drug or compound
Resource: https://clue.io/

Up-regulated or higher (105):
- ACKR3 (atypical chemokine receptor 3)
- ADAMTS5 (ADAM metallopeptidase with thrombospondin type 1 motif 5)
- AKAP9 (A-kinase anchoring protein 9)
- ASS1 (argininosuccinate synthase 1)
- ATF3 (activating transcription factor 3)
- ATG14 (autophagy related 14)
- BAZ2B (bromodomain adjacent to zinc finger domain 2B)
- BCAM (basal cell adhesion molecule (Lutheran blood group))
- C1orf115 (chromosome 1 open reading frame 115)
- CBLB (Cbl proto-oncogene B)
- CCND2 (cyclin D2)
- CCNG1 (cyclin G1)
- CD14 (CD14 molecule)
- CDK7 (cyclin dependent kinase 7)
- CDKN1A (cyclin dependent kinase inhibitor 1A)
- CES2 (carboxylesterase 2)
- CFLAR (CASP8 and FADD like apoptosis regulator)
- CITED2 (Cbp/p300 interacting transactivator with ED-rich tail 2)
- CLU (clusterin)
- COBLL1 (cordon-bleu WH2 repeat protein like 1)
- CRYAB (crystallin alpha B)
- CXADR (CXADR cell adhesion molecule)
- DAPK1 (death associated protein kinase 1)
- DDB2 (damage specific DNA binding protein 2)
- DDIT3 (DNA damage inducible transcript 3)
- DHDDS (dehydrodolichyl diphosphate synthase subunit)
- DNAJB6 (DnaJ heat shock protein family (Hsp40) member B6)
- ECHDC2 (enoyl-CoA hydratase domain containing 2)
- EFEMP1 (EGF-like fibulin extracellular matrix protein 1)
- EIF2S3 (eukaryotic translation initiation factor 2 subunit gamma)
- FADS3 (fatty acid desaturase 3)
- FAS (Fas cell surface death receptor)
- FDXR (ferredoxin reductase)
- FNBP1 (formin binding protein 1)
- FOLR1 (folate receptor alpha)
- FTH1 (ferritin heavy chain 1)
- FXR1 (FMR1 autosomal homolog 1)
- GAS6 (growth arrest specific 6)
- GDF15 (growth differentiation factor 15)
- GDPD5 (glycerophosphodiester phosphodiesterase domain containing 5)
- GJA1 (gap junction protein alpha 1)
- GLUL (glutamate-ammonia ligase)
- GM2A (ganglioside GM2 activator)
- GMPR (guanosine monophosphate reductase)
- GNS (glucosamine (N-acetyl)-6-sulfatase)
- GPNMB (glycoprotein nmb)
- GPRC5B (G protein-coupled receptor class C group 5 member B)
- H1-2 (H1.2 linker histone, cluster member)
- HLA-DQA1 (major histocompatibility complex, class II, DQ alpha 1)
- HSPA1A (heat shock protein family A (Hsp70) member 1A)
- HSPA4L (heat shock protein family A (Hsp70) member 4 like)
- HSPA6 (heat shock protein family A (Hsp70) member 6)
- HSPA8 (heat shock protein family A (Hsp70) member 8)
- IARS2 (isoleucyl-tRNA synthetase 2, mitochondrial)
- KIZ (kizuna centrosomal protein)
- LRPPRC (leucine rich pentatricopeptide repeat containing)
- MATN2 (matrilin 2)
- MDM2 (MDM2 proto-oncogene)
- MFAP5 (microfibril associated protein 5)
- MSMB (microseminoprotein beta)
- MXRA5 (matrix remodeling associated 5)
- MYO1D (myosin ID)
- NEAT1 (nuclear paraspeckle assembly transcript 1)
- NOTCH1 (notch receptor 1)
- NPIPB3 (nuclear pore complex interacting protein family member B3)
- NUPR1 (nuclear protein 1, transcriptional regulator)
- NXN (nucleoredoxin)
- ODC1 (ornithine decarboxylase 1)
- OPTN (optineurin)
- OSBPL9 (oxysterol binding protein like 9)
- PAPSS2 (3'-phosphoadenosine 5'-phosphosulfate synthase 2)
- PCBD1 (pterin-4 alpha-carbinolamine dehydratase 1)
- PDCD4 (programmed cell death 4)
- PEG3 (paternally expressed 3)
- PLXNB2 (plexin B2)
- PPL (periplakin)
- PROM1 (prominin 1)
- PTGER4 (prostaglandin E receptor 4)
- PTGIS (prostaglandin I2 synthase)
- PUDP (pseudouridine 5'-phosphatase)
- QPRT (quinolinate phosphoribosyltransferase)
- RAB11FIP1 (RAB11 family interacting protein 1)
- RGS1 (regulator of G protein signaling 1)
- RNASE1 (ribonuclease A family member 1, pancreatic)
- RPS21 (ribosomal protein S21)
- RPS27L (ribosomal protein S27 like)
- SELENOP (selenoprotein P)
- SESN1 (sestrin 1)
- SLC2A3 (solute carrier family 2 member 3)
- SNX6 (sorting nexin 6)
- ST13 (ST13 Hsp70 interacting protein)
- STAR (steroidogenic acute regulatory protein)
- STOM (stomatin)
- SULT1A1 (sulfotransferase family 1A member 1)
- TMEM135 (transmembrane protein 135)
- TNFRSF10B (TNF receptor superfamily member 10b)
- TNFSF4 (TNF superfamily member 4)
- TOX (thymocyte selection associated high mobility group box)
- TRIM22 (tripartite motif containing 22)
- TTC39A (tetratricopeptide repeat domain 39A)
- TUSC3 (tumor suppressor candidate 3)
- WSB1 (WD repeat and SOCS box containing 1)
- XIST (X inactive specific transcript)
- ZMAT3 (zinc finger matrin-type 3)
- ZSCAN18 (zinc finger and SCAN domain containing 18)

Down-regulated or lower (170):
ID3, CD24, COL6A1, HMGB1, BRCA1, PLAUR, MGLL, PLAU, ADAM19, MAGEA3, KIF18B, ETV4, NEIL3, AURKB, ALOX5, EMP1, ID1, LAMB1, INHBA, GPRC5A, IGFBP5, IER2, GAS7, PRSS3, TUBB4B,
GLRX, ASPH, TFAP2B, HJURP, NRP1, SMAD3, CCNF, PPARG, RFC5, PDGFRA, CKAP4, TGFA, SCML1, IGFBP4, HEY1, HLA-DRA, JAG1, DCBLD2, CXCL1, CBFB, RNF128, MKI67, LIF, PRKCA, GEM,
RPIA, CCND1, DUSP6, COL6A2, GPER1, MAGEA6, TM4SF1, ALDH1A3, STX1A, ICMT, DNMBP, CCNE2, SLC37A4, POLD4, JADE2, MIA, NPTX1, HMGA2, ST3GAL5, ANP32E, TIMP3, PTPN12, TIPARP, SPRY4, TSPAN5,
LMNB2, CCND3, CCNA2, CDC25B, PLAT, FEN1, H1-0, DUSP4, SERPINE2, FXYD3, CDC6, RRM2, SPATS2L, THBD, PLPP2, FABP5, CYP1B1, TUBA4A, EFHD2, CDC25A, TNC, ANO1, HOPX, IGHD, MARCKSL1,
RGS4, TPBG, GATM, S100A2, EGR3, PHLDA1, UBR7, CEMIP2, ATP1A1, CCDC85B, APOBEC3B, PMEPA1, TCL1A, CXCL14, NRGN, CD9, NID1, NET1, CST1, COL9A3, CDK2, SPRY2, ENO1, DKK1, KYNU,
SH2B3, SLC20A1, MAGEA12, MMD, CEP55, H2AX, IGFBP3, LEF1, TLR4, EMP2, TGFBI, ITGA6, GNG11, EREG, S100A11, EPHA2, TUBB6, CIT, SLCO4A1, ITPRID2, CDCA4, FZD7, NES, SOX9, IGHM,
FABP7, PHLDA2, ACOT7, TOP2A, AXL, WWTR1, HLA-DMA, ETV5, IER3, ASF1B, SERPINA3, TNFRSF1A, SYNM, F2RL1, ACP6, ELK3, FOSL1, NAV3, POSTN, ETV1
